Organism: Homo sapiens
Source: KnockTF
Method: differential expression after knockdown or knockout of a transcription factor or cofactor; direction is not given

Most changed genes, in the source's order (500):
LOC100240735, TNF, DPYD, PLD4, HK3, ZP1, GAB4, CYP3A43, OVCH1, B3GNT6, CMKLR1, NOX1, CFAP95, COL5A3, PSORS1C1, FASLG, IL13, PGC, SGMS2, INSC, CHRNG, FOXP2, TREH, OXGR1, TTC39C,
DNAI2, PITX3, RPL13AP20, CYP4X1, LRRC49, LEFTY2, MPZL2, TLX2, ARHGEF10L, KIF19, SAG, RASAL1, TULP1, PYY, CDH1, TTLL9, CHGB, SLC4A9, ERG, WWC1, UGT1A6, MIA, SKAP1, PSG9, ZFP28,
COX7A1, HORMAD1, NKD1, HCRT, HTR4, NSG2, SPTBN5, RAB19, NPNT, CBLN1, WNT11, NCAN, C11orf42, BEST3, FBXW12, TG, CPN1, NEK10, PAK6-AS1, DUSP2, SLC6A20, ADAMTS17, TTLL10, OMP, CXorf58,
SEPTIN4, KLK7, LDB3, TMEM121, SORCS2, ROBO1, IL2RA, MARVELD3, PADI6, CHRNB4, CIMAP2, NIPAL4, ATP13A4, CLVS2, SLC17A3, PRSS22, PHACTR3, GSDMA, SCARNA16, PGM5, SPEF1, DBIL5P2, SOX8, LMO3, RTN1,
TH, UTS2R, MSMP, LOC388242, A4GNT, PPP1R1A, KLHL33, LHX1, PKNOX2, FAM110C, TNFRSF18, SLC7A4, SYCE1, PRAM1, HAVCR1, NRN1, SIK1, MOGAT3, RASGRF1, LIAT1, SMO, OR13A1, CP, INPP4B, RNF112,
MATN3, OXER1, BBOX1, NUP210L, C2orf72, LOC284632, RASAL3, C19orf18, VMO1, SNHG28, PLPP4, PTPN14, VSIG2, PLEKHG5, SNORA40, CD4, BRSK2, SCNN1A, VAX2, TNFRSF19, SYT6, SPEM2, CALHM1, CYP4Z1, FAM9C,
ARMCX4, ZMYND15, SNTG2, GAS1, SLC9A9, ENTREP2, EN2, APOF, FBXO16, LOC338963, CGB2, LRRC17, ATP1A2, MARVELD2, SLC22A1, ALOX12B, ZAR1L, OR6K3, HAS1, PLAC8, ZDHHC1, FLVCR2, FBLN2, SLC45A2, LRRC2,
SPATA8, DCST1, H2BC1, ACTC1, ALKAL2, EPS8, ATP6V1B1, STRA8, TRIM60, LCN12, C6orf141, TGFBI, DDC, PADI3, COL8A1, LGI2, OR1K1, CGB7, ARMH1, FOXD4L5, FBLN1, BMP7, ZSCAN10, EPO, AOX1,
GJA1, NLRP7, CDK5R2, PXT1, TMEM105, FAM180A, COXFA4L3, PON3, F2RL1, KCNH3, LINC02145, TEKTIP1, PGA5, RBMS1, TGM5, SLC26A9, PSG4, GDF10, TUBA3E, HRH1, HTR7, LCN15, C12orf75, PRAP1, ABCA10,
CRHR1, GALNT3, CYP2W1, CPNE6, SRPX2, GDF5, IHH, NCF1C, SSTR3, PPARGC1A, ACTA1, CXXC4, CACNA1G, FGF19, FZD6, NBEA, ZFP57, ZNF853, CYS1, LINC01816, MAGEA5P, CC2D2B, LINC02393, STON1-GTF2A1L, LYZL6,
FSIP1, SLC4A8, TINAGL1, CRYBA2, REPS2, METTL27, GSDMC, MRGPRD, MAL2, SYN2, SATB1, SYNE1, HLF, CLCN4, PIGR, PRRG2, CRIP2, HLA-DPA1, CCBE1, LDB2, HEG1, SNRPN, ISL1, MFNG, DAO,
HOXC11, OLFM1, SLCO1B1, DTX1, SULF1, ZIC1, GOLGA6A, CSMD3, PLAAT5, GRM8, FLJ45079, DISP3, DKFZp434J0226, PDGFB, RAB9B, ENPP2, OIT3, UNC80, A1CF, GPHA2, KCNE4, CACNB4, APCDD1L, DIO1, LIMCH1,
MYBPC2, RSPH6A, FOXJ1, MSI1, DUSP6, DTX3, SHISA2, LRIT2, DCAF8L1, GAS2L2, FAIM2, NPFF, TPH2, CATSPER4, SLC38A8, CA6, CAMK2B, AMELX, DTNA, LIX1, NCAM1, GJB5, ETNK2, PTPRE, SH2D1A,
CHI3L2, EBF4, CPLX2, COL22A1, SERPINF2, FHIP1A, MTTP, ARHGAP44, RGS9, COL20A1, MGAT4A, GALNT13, RANBP3L, PYY2, IL10, LGALS14, EML5, C1QL1, C11orf16, TMEFF1, DPYS, CYCSP52, GNG3, PSG1, ADCY2,
MEIG1, USHBP1, MSC, LY75, RBP1, ZNF835, NTRK3, AUTS2, RHO, C8orf48, BDNF, CCDC149, HS3ST4, GNG2, SIGLEC15, SPATA31J1, CRIP1, LOC283038, ZNF488, FRY, CD209, OMD, BMP6, SAMD14, TSPYL5,
H1-0, WEE2, LOC442497, BST1, PLA2G2D, PROX1, TNFRSF11A, IL34, KCNV2, TPD52L3, KCNG3, BNIP5, CACNA1E, SYT14, JPH3, NACA4P, DUOXA1, TSPAN33, ATAD3C, MYRIP, STRC, FAM78B, CKM, HHLA2, CNGA4,
DNAJC5G, C9orf153, ABCC11, ORM2, EPSTI1, HOMER2, TNFSF12-TNFSF13, MYOZ1, NANOS1, SEMA3G, SCARA5, ALOXE3, CLCA1, CAPN8, H3C7, KLRC4, CHGA, CHD5, MAP2, REEP2, ADARB2, CRTAC1, VAV3, PPP1R3A, ADAMTSL3,
SLC16A11, LOC284788, APBB1IP, ABCG4, LEP, GALR3, BEST4, CA7, BGN, ZSCAN5B, SLC36A2, CCDC122, FOLR2, TNIP3, TRIM54, UGT2B15, GPR61, LSP1, SNORA71B, NRP1, RIC3, DMRT1, FAM167A, CDKL4, SLC17A2,
GBP7, EDA2R, CD36, SLC39A5, MMEL1, ALDH3A2, MYCT1, IFNK, FCER1A, RAB9BP1, TCP11, CXCL10, HES2, PLIN5, ZNF286B, XAGE5, SGCE, GATA3, GJC1, TUBG2, CTHRC1, SLC6A12, KANK3, SSX4B, TMEM40,
ALPL, TBX3, USP50, PRR25, MB, RPL23P8, HHATL, DCN, CREB3L3, NAV3, MPP4, ZNF423, IL7, LILRB5, GLI3, GHR, GABRG2, F3, RARRES1, GRIA2, NXPH1, C4BPB, CRYGN, ANO1, CYP27A1

Perturbed factor: LMNB1 (DataSet_02_195)
